Organism: Homo sapiens
Source: Enrichr library LINCS L1000 Chem Pert Consensus Sigs
Set type: genes differentially expressed after treatment with a drug or compound
Resource: https://maayanlab.cloud/sigcom-lincs/#/Download

Up-regulated or higher (242):
OSMR, RGCC, IVNS1ABP, CHI3L1, RERE, RPS4Y1, IFITM3, PRKAR2B, SIX2, CTSZ, MPZL2, PTN, SNAP25, CEBPA, PCNA, WNT5A, RRP12, NVL, STMN2, HLA-DQA1, RNF125, ARMCX2, CPM, MCM5, MSMB,
CITED2, ARID5B, DNALI1, TPM2, DNAJA1, PEX11A, APOBEC3B, HLTF, TGFB1, MCM6, XCL1, KRT14, GLRB, PLIN3, ABCC4, LDOC1, CFB, HMOX1, MUC16, MMP10, SLC1A3, PER3, MCM2, SIRT3, RNF130,
MAN1C1, HNRNPA0, COG7, TTC3, CD81, BUB1B, RREB1, KRT15, LEPROTL1, PUF60, ENG, FAM13A, KRT5, PTGES, CKAP4, IFITM2, FCER1A, PTPRK, MUC5B, SLC37A4, NPY, HLA-C, NME5, ARHGAP22, RET,
STEAP1, EML1, FST, CLCA4, DHTKD1, LOX, KRT17, ANPEP, KDM5D, TNC, MGAT4A, KRT13, PSMB5, REEP1, DAZAP2, KIF20A, CLGN, BIRC5, MDK, COL4A5, GLUL, NUDT9, MLF2, CHGB, RAB13,
USP18, LBH, MB, FBXO11, ZNF750, DEGS1, SEMA4C, KCNK3, C1RL, PSIP1, NEFH, KMO, TBXA2R, MCM3, FTH1, GALNT14, BPHL, LY6E, TPM4, TNFRSF1A, MIA3, PXDN, S100A7, SLC4A4, CRYM,
MLLT3, CD52, TMED9, THNSL2, COPS7A, UGP2, SLC22A4, IRX5, CD99, SRD5A1, RGS3, ALOX15, LTF, FGFR2, MUC4, GABRP, KLHDC3, GNMT, SHISAL1, IFI44L, NRIP3, EPHB4, LPAR6, COL4A6, NETO2,
OXA1L, TUBA1A, CP, TBC1D8, EYA2, KIF4A, SERPINB2, PCSK1, AGTR1, NFE2, SIX1, CAMK1, BDKRB1, SERPINB3, SLC17A6, GRB7, PITX1, LSP1, MPO, SLC15A2, CDK14, FHOD3, PRSS21, IFITM1, NLRP2,
TFPI2, RTN1, ADI1, TBL1X, PAK6, YBX3, MET, PTP4A3, LDLRAP1, SNRPB, TIMM22, TMEM230, NFIC, ZIC1, TMEM158, CDC20, HOXB2, SPRR3, FEN1, DUSP2, IDH3B, LRIG1, AR, DLST, TMPRSS2,
RGS17, PPP1CB, DHRS9, FUS, NOP56, ATP13A3, NUCKS1, NFIB, KYNU, PPOX, FOXM1, PLXNB2, TARP, TRAPPC3, GNAI1, CLEC7A, PTPN13, MMP1, TARBP1, VTCN1, RFC2, YME1L1, LMNB1, IGLL1, SELENBP1,
CDC25B, MYCL, LAT2, PCYOX1, ACOX2, STEAP3, LTBP1, PRKCH, GSDME, NKX3-1, CCNA2, ADGRA3, BEX3, INSM1, PALMD, PRUNE2, APEX1

Down-regulated or lower (249):
IGFBP5, THBS2, SERPINB5, SCGB2A2, EDN3, PTCH1, CLDN5, MT1H, TMEM100, VCAN, ZFP36, AQP1, PRKCZ, CES3, PTGDS, TUBB2B, FUCA1, CD36, NOTCH2NLA, ELANE, DPH2, ZBTB20, TM4SF4, PALLD, GADD45A,
SNAI2, TMEM176A, MT1G, CST4, RASSF2, SCN3A, FILIP1L, AEBP1, TGFBR2, CKS2, TFF3, FMO1, MEF2C, GEM, USP7, STIMATE, TPD52, IGFBP2, AGR2, LRRC32, CCN1, MOB4, PELI1, AKR1C3, APOLD1,
MGP, UGCG, SPINK1, DKK1, RPS27L, HEXB, SLC39A14, CCND2, METRN, DHRS2, ICAM2, LAMP5, PMAIP1, MTUS1, CLEC2B, PLAAT3, CLIC3, COBL, BCL2L1, HEPH, POSTN, MSANTD2, ZMAT3, PHLDA1, CTSK,
OLFM4, ANXA3, MSLN, CSRP1, LRP4, CPT1A, GOLGA8H, MED13, IL17RB, PRKCQ, CHMP2A, ARHGAP29, QPCT, ITM2A, CFH, RUBCNL, KLF4, RAB11FIP1, HBB, COX7A2, ARPP19, TLR4, CDKN1A, GJA1, ADAP1,
ADGRF5, SATB2, TPSB2, MT1X, CXCL14, LIF, CTSH, SCD5, S100P, CST1, RNH1, WIPI1, CSF2RB, RGS5, ITIH5, SOD3, TPSAB1, CDC42EP3, STX12, LMCD1, UCHL1, MFHAS1, DACT1, CCN2, SERPINA5,
IFI27, COL2A1, PLA2G2A, MAPK13, ENPP4, PLSCR4, ITGA6, GATA6, CHST15, HIP1R, BATF, ITGB4, SAMD4A, BTG3, SRPX, MICB, SPINK4, PTGER3, RCAN1, HOMER1, ALDOB, DNAJB4, HERPUD1, TMEM176B, ASPN,
CILP, ERP44, ZNF423, CEACAM6, ADIRF, COL14A1, ALOX5, PLXNC1, MYH11, LIPG, CYBA, PDGFRA, KIF14, LAMC2, SERPINA3, RHOB, BARD1, CDH17, DSG3, HEXA, UBE2E3, E2F2, TSPAN7, PCDH9, GPX2,
SERPINA1, ACKR1, PSAT1, ACSL5, SFRP4, CRISPLD2, CTSE, CFD, G0S2, ARHGAP5, FABP4, KRT20, ELOB, TIMP3, CD55, COL9A3, HMGCS2, MATN2, FKBP14, ANXA5, S100A10, SERPINF1, ATG3, ABAT, DEFA4,
NEBL, MPPED2, COX5A, DPEP1, TNFRSF10B, DPYSL2, PNKP, SCRG1, SFTPB, DLC1, CHPT1, AREG, TESC, ISG20, EPS8L3, SPINT2, ADAM19, CHRNA3, TSPAN8, AMIGO2, TSC22D3, COL5A2, MAFB, SCGB1D2, ZEB1,
RGS2, KLHL21, PLS3, CST3, PPIF, CNOT4, CLIC5, RELB, PIK3C2B, SERPINE2, GLA, DIAPH2, SLC38A1, RAB29, CNIH1, ASXL2, MT1E, RRAGD, VAMP8, LYZ, LGALS4, CRIP1, TXNIP, SULT1C2

Gene list: Andarine
